Organism: Homo sapiens
Source: Harmonizome dataset Tahoe Therapeutics Tahoe 100M Perturbation Atlas
Set type: drug perturbation
Association: gene-drug perturbation associations by differential expression of gene following drug perturbation
Measurement: gene expression by RNA-seq

Increased expression (100):
- HSPA5 (heat shock protein family A (Hsp70) member 5)
- FRMD6 (FERM domain containing 6)
- HSP90B1 (heat shock protein 90 beta family member 1)
- HMGA2 (high mobility group AT-hook 2)
- ABL2 (ABL proto-oncogene 2, non-receptor tyrosine kinase)
- HDAC9 (histone deacetylase 9)
- SAMD4A (sterile alpha motif domain containing 4A)
- FRMD4A (FERM domain containing 4A)
- ARHGAP22 (Rho GTPase activating protein 22)
- EXT1 (exostosin glycosyltransferase 1)
- NABP1 (nucleic acid binding protein 1)
- RAD51B (RAD51 paralog B)
- NPM1 (nucleophosmin 1)
- ZNF438 (zinc finger protein 438)
- CORO1C (coronin 1C)
- FLNB (filamin B)
- CALR (calreticulin)
- ZSWIM6 (zinc finger SWIM-type containing 6)
- ASPH (aspartate beta-hydroxylase)
- INTS6 (integrator complex subunit 6)
- SIPA1L1 (signal induced proliferation associated 1 like 1)
- IMMP2L (inner mitochondrial membrane peptidase subunit 2)
- SP100 (SP100 nuclear body protein)
- PPP1R15A (protein phosphatase 1 regulatory subunit 15A)
- SEMA3A (semaphorin 3A)
- NAP1L1 (nucleosome assembly protein 1 like 1)
- HSP90AA1 (heat shock protein 90 alpha family class A member 1)
- NAV2 (neuron navigator 2)
- SMYD3 (SET and MYND domain containing 3)
- TPT1 (tumor protein, translationally-controlled 1)
- HSPA8 (heat shock protein family A (Hsp70) member 8)
- HNRNPA2B1 (heterogeneous nuclear ribonucleoprotein A2/B1)
- FHIT (fragile histidine triad diadenosine triphosphatase)
- DNAJC5 (DnaJ heat shock protein family (Hsp40) member C5)
- WNT2B (Wnt family member 2B)
- MACF1 (microtubule actin crosslinking factor 1)
- SPTAN1 (spectrin alpha, non-erythrocytic 1)
- APLP2 (amyloid beta precursor like protein 2)
- IFI16 (interferon gamma inducible protein 16)
- TRIM44 (TRIM family member 44)
- MTAP (methylthioadenosine phosphorylase)
- BZW1 (basic leucine zipper and W2 domains 1)
- GFPT2 (glutamine--fructose-6-phosphate transaminase 2)
- MYRFL (myelin regulatory factor like)
- ACSL4 (acyl-CoA synthetase long chain family member 4)
- DENND1A (DENN domain containing 1A)
- MSH4 (mutS homolog 4)
- HIVEP2 (HIVEP zinc finger 2)
- SERBP1 (SERPINE1 mRNA binding protein 1)
- ALCAM (activated leukocyte cell adhesion molecule)
- PDIA4 (protein disulfide isomerase family A member 4)
- HNRNPH1 (heterogeneous nuclear ribonucleoprotein H1)
- EXOC4 (exocyst complex component 4)
- ANK2 (ankyrin 2)
- MCTP1 (multiple C2 and transmembrane domain containing 1)
- LRMDA (leucine rich melanocyte differentiation associated)
- CAST (calpastatin)
- PARP14 (poly(ADP-ribose) polymerase family member 14)
- CEP250 (centrosomal protein 250)
- ITPR2 (inositol 1,4,5-trisphosphate receptor type 2)
- RNF213 (ring finger protein 213)
- RPS12 (ribosomal protein S12)
- SLC9A1 (solute carrier family 9 member A1)
- HSPA9 (heat shock protein family A (Hsp70) member 9)
- CANX (calnexin)
- ATF4 (activating transcription factor 4)
- CALU (calumenin)
- PITPNC1 (phosphatidylinositol transfer protein cytoplasmic 1)
- HM13 (histocompatibility minor 13)
- RRM2 (ribonucleotide reductase regulatory subunit M2)
- YWHAE (tyrosine 3-monooxygenase/tryptophan 5-monooxygenase activation protein epsilon)
- NFE2L1 (NFE2 like bZIP transcription factor 1)
- HERC4 (HECT and RLD domain containing E3 ubiquitin protein ligase 4)
- DGKI (diacylglycerol kinase iota)
- ADAMTS6 (ADAM metallopeptidase with thrombospondin type 1 motif 6)
- PPP6R3 (protein phosphatase 6 regulatory subunit 3)
- ERCC1 (ERCC excision repair 1, endonuclease non-catalytic subunit)
- SUPT3H (SPT3 homolog, SAGA and STAGA complex component)
- DST (dystonin)
- PTMA (prothymosin alpha)
- AHNAK (AHNAK nucleoprotein)
- EEF1A1 (eukaryotic translation elongation factor 1 alpha 1)
- TM4SF1 (transmembrane 4 L six family member 1)
- GPR75-ASB3 (GPR75-ASB3 readthrough)
- BPTF (bromodomain PHD finger transcription factor)
- ARFGEF2 (ARF guanine nucleotide exchange factor 2)
- DDR2 (discoidin domain receptor tyrosine kinase 2)
- LMO7 (LIM domain 7)
- SQSTM1 (sequestosome 1)
- DDX5 (DEAD-box helicase 5)
- PRELID2 (PRELI domain containing 2)
- CFAP299 (cilia and flagella associated protein 299)
- CLIP1 (CAP-Gly domain containing linker protein 1)
- SPTBN1 (spectrin beta, non-erythrocytic 1)
- ASAP2 (ArfGAP with SH3 domain, ankyrin repeat and PH domain 2)
- EIF3A (eukaryotic translation initiation factor 3 subunit A)
- ZC3HAV1 (zinc finger CCCH-type containing, antiviral 1)
- HERPUD1 (homocysteine inducible ER protein with ubiquitin like domain 1)
- HSPD1 (heat shock protein family D (Hsp60) member 1)
- DDX39B (DExD-box helicase 39B)

Decreased expression (100):
DLC1, PABPC1, GAPDH, HMGA1, PTK2, SERPINE1, SMURF2, EEF2, PHLDA1, RPS6, KMT2E, POTEF, MAP4K5, IARS1, SRPK2, USP3, ANKRD17, UBR5, WDR43, MAST4, PKM, EGR1, ZNF207, NF1, ARID2,
NUP58, RPL8, RBM25, CALD1, RBPJ, ATP13A3, ZNF292, TXNRD1, IGF2BP2, BAZ2A, TCERG1, TSC22D2, MKLN1, PSMD14, SCAF11, FOSL1, SHC1, RASA2, UBA6, TBL1XR1, CD68, TFG, EEF1G, RHOA, ACTG1,
IQCJ-SCHIP1, CREB5, PFN1, PRRC2B, FUBP3, MIS18BP1, MT2A, SNX9, SBF2, RTN4, UBE2K, SREK1, TM9SF3, ZEB1, GATAD2B, BRWD1, RPS15, KMT2C, KRR1, TEAD1, DIAPH3, RB1CC1, MTMR3, TTR, FAM120A,
SMCHD1, NFAT5, CCNL1, SPRY4, POU2F1, ENO2, ADNP, PTBP2, TRIO, SRSF11, MAP1LC3B, FHL2, SETD5, RNF145, SRRM2, RBM33, SPRED2, RPS5, MYC, PSME4, NUP153, FOXO3, STRN3, RPL28, ZNF148

Gene list: Lumateperone (tosylate)_RKO
Lumateperone (tosylate) perturbation in RKO cell line (Tahoe Therapeutics)
